Salmonella HT-29 cells (shCAP-D3) 7hrs GSE62520
Homo sapiens, Enrichr library RNA-Seq Disease Gene and Drug Signatures from GEO

Study: GSE62520
Set type: genes differentially expressed between conditions of a GEO RNA-seq study
Resource: http://www.ncbi.nlm.nih.gov/geo/

Up-regulated or higher (498):
ABCF2 AC010970 ACTB ACTR1A ADISSP ADRM1 AHSA1 ALYREF AMD1 ANXA2 AP2S1 ARF1 ARF4 ARHGDIA ARPC4 ARPC5L ASB6 ATAD3A ATAD3B ATP1B3 ATP2A2 ATP5F1E ATP5MC3 ATP6V0B ATP6V0C
ATP6V0E1 AUP1 AURKAIP1 BAG3 BAK1 BANF1 BCCIP BMS1 BOP1 BRMS1 BST2 C11orf98 C1QBP C8orf33 C9orf78 CACYBP CALM1 CALM2 CALR CAPN15 CAVIN1 CBR1 CBX3 CCDC86 CCNB1
CCND3 CCT2 CCT3 CCT5 CCT6A CCT7 CD320 CD81 CDC123 CDC37 CDKN1A CDV3 CFL1 CHORDC1 CKS2 CLIC1 CLPTM1L CLUH CNBP CTPS1 CYCS DBI DCAF13 DCTPP1 DDX21
DDX23 DDX3X DDX56 DEGS1 DHCR24 DHCR7 DHX37 DHX9 DKC1 DNAJA1 DNAJB1 DNAJB6 DNTTIP2 DPH2 DRAP1 DUSP7 DYNLL1 DYNLL2 E2F4 EBNA1BP2 EEF1B2 EFHD2 EI24 EIF1AX EIF2S1
EIF3A EIF3B EIF4A3 EIF4G1 EIF4G2 EIF5 EIF5A EIF5B EIF6 ELAC2 ELOB ELOC ELOF1 ENO1 ENY2 ERH ETF1 EWSR1 EXOSC4 FABP5 FASN FAU FBL FEN1 FKBP1A
FKBP4 FUS G3BP1 GAL GFPT2 GFUS GNL3 GPATCH4 GPX1 GRPEL1 GRWD1 GSPT1 GSTP1 GTF3C6 GTPBP4 H2AX H2AZ1 H3-3A H3-3B HACD3 HDGF HES6 HGH1 HINT1 HMGB1
HMOX2 HNRNPA0 HNRNPA2B1 HNRNPA3 HNRNPAB HNRNPD HNRNPDL HNRNPF HNRNPH1 HNRNPM HNRNPR HNRNPU HSBP1 HSP90AA1 HSP90AB1 HSP90B1 HSPA1B HSPA4 HSPA5 HSPA8 HSPB1 HSPD1 HSPE1 ID3 IDH3A
IER5L IFRD2 IL32 ILF2 IMP4 IMPDH1 IPO4 IRAK1 JPT1 JPT2 KDELR2 KIF1C KLF16 KPNA2 KRR1 KRT18 LARP1 LDHB LETM1 LLPH LOC102724594 LPCAT1 LRRC59 LTBR LUC7L3
LYAR MANF MARCKSL1 MAT2A MBD3 MCM3 MCM4 MED22 MIF MLEC MLF2 MPDU1 MRFAP1 MRPL12 MRPL14 MRPL18 MRPL4 MRPL41 MRPS12 MRPS26 MRTO4 MT-CO2 MT-CO3 MT-ND1 MT2A
MTA2 MTDH MTND1P23 MYBBP1A MYL6 NAA15 NAA50 NACC1 NCLN NCS1 NDUFB2 NDUFB9 NHP2 NIBAN2 NIPA2 NME1 NME2 NOC2L NOL6 NOLC1 NOP16 NOP2 NOP56 NOP58 NPLOC4
NSUN2 NTMT1 NUCLEOLIN NUTF2 NXF1 OAZ1 ODC1 PA2G4 PABPN1 PCBP1 PCNA PDAP1 PDIA3 PDIA4 PDIA6 PEBP1 PES1 PFN1 PGAM1 PGAM5 PHB1 PHLDA2 PKM PMPCA PNP
POLE3 POLR2F POLR2L POLR3H POMP POP7 PPIA PPIB PPIF PPP1R14B PRDX1 PRDX2 PRDX4 PREB PRELID1 PRMT1 PRPF19 PSMA3 PSMA7 PSMB2 PSMB5 PSMC4 PSMD11 PSMD12 PSME3
PTDSS1 PTGES2 PTGES3 PTMA PTMS PUF60 PUS1 RAB5IF RAN RANBP1 RANGAP1 RBM14 RBM8A RCC2 REXO4 RHOC RNPS1 RPL11 RPL13 RPL15 RPL18 RPL18A RPL22L1 RPL23 RPL27A
RPL35 RPL36 RPL36AL RPL37A RPL6 RPL7L1 RPL8 RPLP1 RPLP2 RPP25 RPS10 RPS11 RPS13 RPS14 RPS15 RPS17 RPS19 RPS19BP1 RPS24 RPS27 RPS27A RPS28 RPS4X RPS5 RPS6KA4
RPS7 RPS8 RPUSD1 RRM2 RRP1B RRP7A RRP9 RRS1 S100A11 S100A13 S100A16 S100A2 S100A6 SAPCD2 SAR1A SCARB1 SCD SCRIB SEC61A1 SEC61B SELENOT SELENOW SERBP1 SERF2 SERPINH1
SET SF3B5 SF3B6 SFN SFPQ SGTA SH3BGRL3 SKP1 SLC16A1 SLC25A3 SLC25A39 SLC27A4 SLC29A1 SLC39A7 SLC4A2 SLC52A2 SLC5A6 SLC7A5 SMG5 SNRNP70 SNRPB SNRPD1 SNRPD2 SNRPG SNU13
SOD1 SOD2 SPHK1 SPR SRM SRPRB SRRT SRSF1 SRSF2 SRSF3 SRSF7 SSBP1 SSNA1 SSU72 ST6GALNAC4 ST6GALNAC6 STARD7 STIP1 STOML2 STRAP SUB1 SURF4 SURF6 SYNCRIP SYNGR2
SZRD1 TAGLN TARDBP TASOR2 TAX1BP3 TCP1 TFDP1 TFRC TIMCC TIMM13 TIMM17A TIMM23 TIMP1 TM4SF1 TMA7 TMED3 TMED9 TMEM147 TMEM33 TMEM70 TMEM97 TMSB10 TNPO2 TOMM22 TOMM40
TOMM5 TOMM6 TPI1 TPM3 TRA2B TRAF2 TRIM28 TRIR TRMT112 TSLIG3A TSR1 TUBA1B TUBA1C TUBA4A TUBB TUBB4B TXN TXNDC5 TXNIP TXNRD1 U2AF2 UAP1 UBA52 UBB UBE2L3
UBE2N UBE2S UBL5 UCK2 UHRF1 UPF1 UQCR11 UQCRFS1 UQCRQ VCP WDR46 WDR5 WDR77 YBX1 YKT6 YWHAB YWHAE YWHAG YWHAQ YWHAZ ZMYND19 ZNF207 ZNF593

Down-regulated or lower (498):
ABCA2, ABHD14B, ABL2, ACAA2, ACTG1, ACTR1B, ACY1, ADH5, AGO2, AHNAK, ALDH2, ALDOA, ALDOC, AMOTL2, ANKRD13A, ANKZF1, ANXA11, ANXA6, AP2B1, APP, ARHGEF2, ARHGEF28, ARLN, ASAH1, ASB1,
ASNS, ASPH, ATF4, ATF6B, ATP5MC2, ATXN2L, AXL, BAG6, BAIAP2L1, BCL10, BCL2L1, BNIP3L, BRI3, BTBD2, BTG1, C19orf48P, CA9, CAMLG, CAMTA2, CAPG, CAPN1, CAPN2, CAPRIN1, CAPRIN2, CARS1,
CASC3, CASP4, CAST, CCDC50, CCN1, CCNB1IP1, CCNG1, CCNG2, CCNI, CD44, CD68, CD9, CDC42EP1, CDCA7L, CDCP1, CDK4, CDT1, CEBPB, CENPF, CH507-9B2, CHMP4C, CHRNB1, CIRBP, CIZ1, CLIP2,
CLTA, COG5, COPA, CORO1B, CORO1C, CPNE1, CRAT, CRTAP, CSE1L, CSNK1A1, CSNK2A1, CSNK2A2, CTDSP2, CTH, CTNNA1, CTSD, CYFIP1, CYTH2, DAPK3, DARS1, DBNDD2, DCTN2, DDIT3, DDIT4, DDX50,
DECR1, DEK, DGKI, DLG4, DNASE2, DNTTIP1, DSG2, DUSP1, DUSP5, DYNC1H1, EDF1, EEF1G, EEF2, EFL1, EGLN1, EIF1, EIF2S3, EIF3C, EIF3D, EIF3E, EIF3H, EIF3L, EIF4A2, EIF4B, EIF4EBP1,
EIF4H, ELP2, ENO2, ENTPD2, ENTR1, EPHA2, EPRS1, ERCC1, ERGIC1, ERO1A, ERP29, ERRFI1, ESYT1, ETS1, ETV4, EXOC4, FEZ2, FGFR1, FHL2, FKBP10, FKBP15, FKBP8, FLII, FLNA, FLNB,
FLOT1, FNTA, FOSL1, FOXD1, FRMD4A, FTH1, FTL, GAA, GABARAP, GADD45A, GALE, GALNT6, GANAB, GAPDH, GARS1, GBE1, GDF15, GDI2, GFPT1, GLE1, GLG1, GLRX, GNAS, GNG12, GNPDA1,
GOLGA2, GOLGA8A, GOT1, GPI, GRAMD1A, GRN, GSTO1, GTPBP2, GYS1, H1-0, H1-10, HADHA, HDAC5, HDAC9, HERPUD1, HEXA, HEXB, HGS, HK1, HK2, HLA-A, HLA-E, HMGA1, HMGB2, HMGCL,
HNRNPA1, HNRNPK, HNRNPL, HNRNPUL1, HSDL2, HSPA9, HUWE1, IARS1, IARS2, IFI16, IGBP1, IGF2BP2, IMPDH2, IPO5, IQGAP3, IRF2BP2, ITGB1, ITPR3, JMJD1C, KCNAB2, KDELR1, KDM3A, KDM5C, KDSR, KHDRBS1,
KHNYN, KIF2C, LAMA1, LAMB1, LAMB2, LAMB3, LAMC1, LARS1, LASP1, LCP1, LETMD1, LONP1, LRP1, LRPPRC, LRRC75A, LTA4H, LTAP1, MACF1, MAP1LC3B, MAPK13, MAPKAP1, MCL1, MCTP1, MDK, MKRN1,
MPI, MROH1, MRPL10, MSANTD3, MT-ATP6, MT-ATP8, MT-CYB, MT-ND2, MT-ND3, MT-ND4, MT-ND4L, MT-ND5, MT-ND6, MT1E, MTA1, MTATP6P1, MTHFD2, MTRNR2L1, MTRNR2L12, MTRNR2L8, MYADM, MYC, MYH9, MYL12A, MYOF,
NABP1, NACA, NAP1L1, NAV2, NAV3, NBAS, NBR1, NCAPD2, NCKAP1, NCOA4, NDRG1, NEU1, NFKB2, NIPSNAP1, NIT1, NOA1, NOB1, NONO, NOP53, NPC1, NPM1, NRN1, NUCB1, NUCKS1, NUDC,
NUMA1, OCIAD1, OCIAD2, OGA, OGT, OLA1, OPTN, OSER1, OXA1L, P4HA1, P4HB, PABPC1, PARD3, PARP4, PCBP2, PCCB, PCK2, PCNX4, PDCD4, PDCD6IP, PDK1, PDLIM2, PERP, PFKFB4, PFKL,
PFKM, PFKP, PGGHG, PGK1, PGM1, PHC2, PHGDH, PHLDA1, PKN1, PKN3, PLEKHA2, PLIN2, PLOD1, PLP2, PMPCB, PODXL, POLR1D, PPP1R15A, PPP1R18, PPP1R3B, PPP2R1A, PPP2R5C, PRKCSH, PRKDC, PRPF8,
PRRC2B, PSAP, PSAT1, PSIP1, PSMD2, PSMD4, PXN, QARS, RACK1, RAD21, RAD23A, RAP2B, RB1CC1, RBCK1, RBFOX2, RBMS2, RBMX, RGS10, RHOF, RHOQ, RHPN1, RIN1, RIPK2, RNF10, RNF187,
RPL10, RPL10A, RPL12, RPL13A, RPL19, RPL3, RPL4, RPL41, RPL7, RPL7A, RPL9, RPLP0, RPS12, RPS15A, RPS18, RPS23, RPS25, RPS2P5, RPS3, RPS3A, RPS9, RPSA, RSL24D1, RUSF1, SACK1G,
SARS1, SAT1, SCARB2, SELENON, SERINC3, SERPINB1, SERPINB6, SERPINE1, SESN2, SF3A2, SF3B1, SF3B3, SFXN3, SH3GLB2, SHMT2, SLC16A3, SLC1A5, SLC25A36, SLC25A5, SLC25A6, SLC2A1, SLC2A3, SLC35E2B, SLC38A1, SLC3A2,
SLC44A2, SMS, SND1, SNHG32, SNRNP200, SNRPA, SNX5, SORBS3, SPRY4, SPTAN1, SQSTM1, SRFBP1, SRRM2, SSR3, STK24, STMN1, SUMF2, SUN3, SYF2, TADA3, TARS2, TBL1XR1, TCAF1, TCEA1, TFPI,
TGM2, THOC5, TKT, TM4SF19, TMBIM6, TMEM123, TNFRSF12A, TNIP1, TOP2A, TPM4, TPX2, TRAP1, TRIB3, TRIM25, TRIP6, TSPAN3, TUFM, UAP1L1, UBALD2, UBC, UBE2I, UBR4, UBXN1, UBXN6, UPP1,
UQCRC2, USP9X, VAMP2, VAT1, VDAC2, VKORC1, VMP1, VPS28, WARS1, WASF2, WBP2, WEE1, WLS, WSB1, XBP1, YARS1, YEATS2, ZER1, ZFAND1, ZFP36L1, ZNF395, ZNF581, ZYX
